Gene set: BRD-K05870596_XMD-1499_MCF7_24_h_3.33_um
Species: Homo sapiens
Database: Harmonizome dataset LINCS L1000 CMAP Signatures of Differentially Expressed Genes for Small Molecules
Set type: small molecule perturbation
Association: gene-small molecule associations by differential expression of gene following small molecule perturbation
Measurement: gene expression by L1000 assay

Increased expression (53):
1060P11.3, ADAMTS1, AGR2, AKAP12, ALCAM, AMIGO2, ANXA5, AQP3, ARHGAP29, BHLHE41, CFD, COPS7A, CYP1B1, DCN, DDIT4, DEPP1, FBP1, FLRT3, GATA6, GRB10, GSTM3, HLA-DQA1, HLA-DRA, IDS, KRT18,
LAMC1, LDOC1, LGALS1, MAP2K5, MMP7, NEFH, NFIB, NPY1R, NR2F2, NR3C1, NRP1, PALLD, PLSCR3, PPIC, QSOX1, RND3, S100A11, SC5D, SEL1L3, SLC38A1, SPINK2, SRGN, STC1, TBC1D9, TFPI,
TFPI2, TPM2, YES1

Decreased expression (21):
- CA2 (carbonic anhydrase 2)
- ENPP2 (ectonucleotide pyrophosphatase/phosphodiesterase 2)
- FABP5 (fatty acid binding protein 5)
- FGFR2 (fibroblast growth factor receptor 2)
- FZD5 (frizzled class receptor 5)
- GGH (gamma-glutamyl hydrolase)
- HMGB2 (high mobility group box 2)
- LHX2 (LIM homeobox 2)
- LIG1 (DNA ligase 1)
- MAPKAPK5 (MAPK activated protein kinase 5)
- MCM5 (minichromosome maintenance complex component 5)
- MYO1D (myosin ID)
- PCNA (proliferating cell nuclear antigen)
- PDLIM1 (PDZ and LIM domain 1)
- PRKCB (protein kinase C beta)
- PXMP2 (peroxisomal membrane protein 2)
- RGCC (regulator of cell cycle)
- S100A9 (S100 calcium binding protein A9)
- UBE2C (ubiquitin conjugating enzyme E2 C)
- UNG (uracil DNA glycosylase)
- ZNF266 (zinc finger protein 266)
